# mefexamide-1438

Organism: Homo sapiens
Source: Harmonizome dataset CMAP Signatures of Differentially Expressed Genes for Small Molecules
Set type: small molecule perturbation
Association: gene-small molecule associations by differential expression of gene following small molecule perturbation
Measurement: gene expression by microarray

Increased expression (100):
LRRN2, XPNPEP3, KLF6, MED18, GIMAP5, CTNND1, NEMP1, LMAN1, MAGED2, TRMT61A, GK, OR2S2, ACTR3B, NELL2, ATG12, PIK3IP1, MT3, CYP27B1, BICDL1, ZNF280D, OR10J1, SRF, SLC19A1, ZNF248, KBTBD4,
BTN2A1, TK2, DAGLA, CLCN5, GEMIN4, GHRHR, IDO1, PEX14, TOP3A, GCAT, PTPRN2, MED20, TNS1, SMYD5, SLC22A7, NENF, GPR20, GON4L, GAA, FEM1B, NDRG2, VIPR2, SPPL2B, SPN, MTMR3,
ARHGEF38, MLLT10, RREB1, CHST5, SLC7A8, XRCC4, NOP16, AKTIP, IFIT3, ARVCF, DRC4, PAFAH1B2, TCF3, PREP, STAC, MINK1, LAIR2, AIPL1, GATA3, PPP2R5C, OSBPL3, TUBB3, HP1BP3, TBL1X, KDM2A,
ALDH4A1, PADI4, FBXO31, DAB2, PADI1, AGRP, AGPAT2, IL18RAP, ALDH3A2, ZNF222, ELMO2, PIMREG, CDKN1A, NAA80, PTGDS, MYL4, INTS7, FKBP1A, ZNF614, GLI3, FUT6, NF1, ATP2C1, SPATA20, NACA

Decreased expression (99):
UBE2NL, PPP2R5E, NAA50, FADS2, TOM1L1, ZNHIT2, BBC3, ZNF250, GIT1, KIF3B, CIC, TMEM242, MICA, MFSD11, SLC26A6, DUSP11, SKI, CD302, FBXO5, CRYBG3, YEATS4, EVL, RPL26, DTWD1, GRM4,
LSP1, HERC5, CFAP74, TRAPPC12, SPX, CTRL, RECQL4, AHR, CNP, MAP1S, ZNF140, GTF3C5, ACSL4, METRN, NDUFB6, HAAO, DNAJB14, CLN6, SNRNP35, PKMYT1, MED9, KIFC1, ACAP2, TNRC6B, IFT57,
RASA1, TRAF6, ZCCHC10, PIBF1, KCNK5, ZEB2, HIVEP1, ZNF23, SMURF2, DENND4A, GJD2, MED15, TMEM177, UBQLN4, APOD, SCML2, LMBR1L, DCLRE1B, PSTPIP1, POTEKP, TYW2, RPS14P3, EBNA1BP2, CRY1, DRC8,
XRCC2, ZBED1, TAP1, DNAJC3, POLI, NAT9, GALR3, C11orf68, ITGA5, ZNF264, AZI2, RPS4Y1, DMXL1, TTF2, PRKRIP1, DAZAP1, RHPN1-AS1, ELP5, AACS, LOC642236, KCTD3, ZNF175, CTSK, CBLL1
